# DHRS9

Organism: Homo sapiens
Source: Enrichr library LINCS L1000 CRISPR KO Consensus Sigs
Set type: genes differentially expressed after knockdown, knockout, mutation or overexpression of the named gene
Resource: https://maayanlab.cloud/sigcom-lincs/#/Download

Up-regulated or higher (243):
ABAT, ABCG2, ACTG2, ADA2, ADCY1, ADCY9, ADH5, AFF1, AGTPBP1, AKR1C1, AKR1C2, ALDH1A1, ALDH7A1, AMACR, ANKRD17, ANXA2, AOPEP, APLP2, ARGLU1, ARHGAP32, ARHGEF10, ASCL1, ASPH, ASRGL1, ASS1,
ASTN2, ATF4, ATP2A2, ATP8A1, ATRN, ATXN1, BAG3, BBS4, BCLAF1, BRD2, BSCL2, CALCA, CAPN2, CCNL1, CCP110, CDH1, CDS1, CEMIP, CEMIP2, CFAP20, CHAC1, COG7, COL11A1, COL16A1, COQ8A,
CPM, CPS1, CPT1A, CRYBG3, CSE1L, CSGALNACT1, CTBP2, CX3CR1, CYBA, DACT1, DDX42, DMD, DNAJA1, DNAJC6, DTX4, EIF1AY, EIF3A, ENTPD4, FAM13A, FERMT1, FNBP1, FOSB, FZD5, GALT, GLG1,
GLT8D2, GNAQ, GOLGA8A, GOLGA8H, GOLM1, GREB1, HERC6, HERPUD1, HGD, HLA-F, HNRNPA1, HS2ST1, HSP90B1, HSPA5, HSPA9, HYOU1, ID3, IFT57, IGFBP5, IL1R1, INHBA, IQCK, IRS2, KBTBD11, KCNJ16,
KCNK3, KDM5D, KHDRBS3, KIF1A, KIF1B, KLF6, KMT2A, L1CAM, LAMB1, LETMD1, LGR4, LGR5, LPIN1, LRP4, LRRC49, MAGEA3, MAP7, MARCKS, MATN2, MIF, MKNK2, MLLT3, MLXIP, MPDZ, MTUS1,
MYO5C, MYOF, NAAA, NASP, NECTIN3, NEFH, NFASC, NFX1, NID2, NINL, NPIPA1, NR3C2, NTM, NUDT4, NXF1, OGT, OLR1, OSR2, OXA1L, PAN2, PCM1, PCSK1, PCYOX1, PDE1A, PDIA6,
PDZRN3, PER2, PGD, PGM3, PIM1, PLA2G2A, PLCB4, PLLP, PLOD2, PNISR, PNN, POU4F1, PPIB, PRKCA, PROM1, PRPH, PSD3, PTCH1, PTK2, PTPRD, PTPRN2, PXDN, RARRES1, RB1CC1, RCBTB1,
RFX5, RHOBTB3, RPL10, RPS4Y1, RSRP1, RUNX1T1, S100A10, SC5D, SCGB2A1, SCRG1, SERINC5, SERPINA1, SGCD, SHTN1, SIK1, SKP2, SLC22A4, SLC35E2B, SLC4A4, SMARCA1, SNAP25, SNX1, SORL1, SPATS2L, SPOCK1,
SPON1, SRPRA, STC1, SULF1, SVIL, SYNM, SYT17, TCIM, TCTA, TDRD7, TF, TFF1, TGFBI, THBS1, TJP2, TMEM230, TMEM231, TNFAIP3, TNFRSF10B, TNKS, TOMM20, TPM2, TPPP3, TRIM22, TRIM36,
TRMT112, TSPAN8, UBE4A, UGT8, UNC13B, VDAC1, VLDLR, WASHC4, WDR19, WFDC1, WNK1, WWC3, XPO7, XPOT, YWHAH, ZDHHC17, ZFC3H1, ZNF532

Down-regulated or lower (245):
GBE1 SERPINB5 YWHAE TPSB2 STAP1 CYB5A ACKR1 MS4A1 ACOT9 MPC2 WTAP GPR137B S100A9 ARHGEF1 IL7R SPINK5 CHI3L2 S100A7 NMU MCUB SMARCD2 SPINK2 THBD PKM CD59
PLBD1 GATM TEX30 MREG CRK NRN1 CD19 AKAP12 PDGFC NSG1 CSF2RB HILPDA APOBEC3G SERPINB2 LSM5 PTX3 ADRB2 SPRR3 CLIC5 SSBP2 IFI27 PPP1R3C CPA3 POU2AF1 BTK
CLC TACSTD2 PTGS2 CD82 TGFB1 DNAJA3 POLR2L CLCA2 GJA1 IL1RN KRT10 NXT2 SLC7A8 RAB13 HAL PHLDA1 PIK3CA EMP1 DNASE1L3 SPRR1A RBM47 CRCT1 SELP SNCA RND3
TCL1A ATP5MF MMP14 ZNF43 IGFBP4 FABP4 SDC4 SCGB2A2 TFPI KRT16 TAGLN2 STK26 SCEL NDUFA3 PLIN2 QSOX1 ALDH3B2 AREG CCL20 CD36 STC2 SFN CCL19 GATAD2A PIP
AZGP1 COX7B PSMD4 GK TMEM158 TPST2 MMP9 C1QA LMNB1 LY6D PI3 PAM16 SPRR1B GNB2 DAPK3 ACP5 LGALS2 KRT23 RNASE1 AKR7A2 CYP4B1 VWF GPM6A RRAGD LSM1
CST7 S100A2 CLEC2B CR2 RGS2 CXCL12 NPEPL1 ATP6V1D CTSH TPM4 S100A8 COCH CXCL14 KRT5 NDUFB1 RGS13 KRT6A HAUS3 MT1E TNFSF10 RNF167 CALML3 CEACAM6 SPRR2B PEA15
ESR1 ADIRF VASP CFD KRT13 PTK2B DBI CCL22 CSTA MZB1 CA12 LSP1 UQCR11 KRT19 FADD PCOLCE2 TNFRSF17 PRSS8 DUSP5 ECM1 TFPT ARF5 LTF CTSD SLC5A6
CA2 SOX9 DMBT1 NDUFS4 HOPX HYAL2 TPSAB1 LPL KLK5 LIF PDAP1 CLEC3B HDAC7 KRT6B HBD GPRC5A FSTL1 SPON2 KAZN S100A12 GEM HPGD CHI3L1 TUBB2A RHOH
SMURF2 PPBP GRWD1 FAM3C MARCKSL1 CRABP2 RIT1 BCL2A1 CXCL13 AQP3 JCHAIN LY96 CNN3 UGCG TCF4 PNPLA2 RHCG TSC22D1 FIS1 TM4SF1 PMP22 FCGR2B PRKAR2B ALOX5AP FABP5
FCER1A BST2 TMEM45A DCN PFDN4 KRT14 CD52 FGG RAB38 LYPD3 MALL SH3BGRL ARHGAP29 ADH1B SELENOP LAD1 AK4 NPY1R CLU ZFP36L1
